# Infigratinib_NCI-H2122

Organism: Homo sapiens
Source: Harmonizome dataset Tahoe Therapeutics Tahoe 100M Perturbation Atlas
Set type: drug perturbation
Association: gene-drug perturbation associations by differential expression of gene following drug perturbation
Measurement: gene expression by RNA-seq

Infigratinib perturbation in NCI-H2122 cell line (Tahoe Therapeutics)

Increased expression (100):
GAPDH, PDE4D, ELL2, ASPH, ERRFI1, ENO1, EFNA5, NKD1, GBE1, PLOD2, ATXN1, FN1, PITPNC1, PSD3, PGK1, NAMPT, ZBTB20, PABPC1, CTNNB1, SLTM, S100A9, ROBO2, LDHA, P4HA1, PLCB1,
PCBP2, PRKCA, DCBLD2, DOCK4, RPL35A, RBM39, CDH11, HOOK2, FLNB, TMSB10, PTMA, CYP1B1, BIRC6, MATR3, PM20D1, SEC31A, SLC38A2, TOP1, ERO1A, HIVEP2, SIPA1L1, RPS8, NF1, EGR1, YWHAG,
EIF3A, ADAM9, GNPDA1, DOCK5, MYCBP2, CTNND1, OGA, FNDC3B, SIK3, RPS12, HERC4, PARP14, CADM2, MAML3, IGF2BP2, HSP90B1, JMJD1C, KMT2C, RABGEF1, BASP1, GNAS, UGCG, ITGA5, CANX, DNAJC5,
MED13L, TRIO, PPP2R2A, S100A10, DSCAM, ASH1L, RIGI, NDRG1, EXOC4, TES, ITGB1, FRMD5, ABL2, RPL12, WAC, DTNA, KYNU, HSP90AB1, MAML2, MAST4, CDH13, RPS14, ADNP, THBS1, USP34

Decreased expression (100):
LMO7, ITGA2, MYO1E, MMAB, SVIL, LAMB3, LAMC2, RAB11FIP1, ATOSA, GRB10, IGF1R, MUC16, BMAL2, ATP2C2, CMIP, SMOC1, SAMD4A, BACE2, PELI1, TC2N, CYP3A5, WASL, SDCBP2, GLUL, SYNE2,
OCLN, MYO6, TPT1, LGALS3, ERBB3, CEMIP, CATSPERB, SGMS2, TAOK3, RBM47, TJP2, LIMCH1, SLC7A2, JUP, OSBPL3, DENND2C, PAG1, ANXA2, FOXO1, TMPRSS4, IRF6, PRKRIP1, ANTXR2, GPRC5A, PTPRR,
APBB2, ABCG1, OXR1, PLAUR, CPEB3, APTX, ST14, ZNF217, DDX60, PARD6B, PALLD, DHRSX, ANKRD36C, NECTIN2, MBOAT2, AHNAK, TMEM165, STEAP4, RUNX1, RESF1, NEBL, CD59, MGAT5, CEACAM6, FRMD6,
MXD1, SASH1, MRPS6, EPS8, FBXO34, GOLGA4, GLG1, TPCN1, ATP11A, CAMTA1, SPPL3, PHLPP1, IFIH1, SENP5, WIPF2, CD44, UBE2H, ASAP2, GLCCI1, KTN1, CEACAM5, CRIM1, LIMS1, OXSR1, HOOK3
